Gene list: AA-77-MP68_10uM
Species: Homo sapiens
Database: Harmonizome dataset NIBR DRUG-seq U2OS MoA Box Gene Expression Profiles
Description: Dose=10uM, 5-{3-[4-(3-Amino-oxetan-3-yl)-phenyl]-[1,2,4]oxadiazol-5-yl}-2-isopropoxy-benzonitrile, Lysophospholipid edg1 (S1P1) Receptor Agonists;Lysophospholipid edg8 (S1P5) Receptor Agonists targeting S1PR1, S1PR5 (Novartis, 59536684)
Link: https://pubchem.ncbi.nlm.nih.gov/compound/59536684
Set type: drug perturbation
Association: gene-drug perturbation associations by differential expression of gene following drug perturbation
Measurement: gene expression by RNA-seq

Increased expression (3):
PPDPF, RPL31, RACK1

Decreased expression (1):
- MAGED1 (MAGE family member D1)
